Organism: Homo sapiens
Source: Enrichr library LINCS L1000 Chem Pert
Set type: genes differentially expressed after treatment with a drug or compound
Resource: https://clue.io/

Up-regulated or higher (88):
- ADAM17 (ADAM metallopeptidase domain 17)
- ADH5 (alcohol dehydrogenase 5 (class III), chi polypeptide)
- ADRA1A (adrenoceptor alpha 1A)
- AGPAT1 (1-acylglycerol-3-phosphate O-acyltransferase 1)
- AGR2 (anterior gradient 2, protein disulphide isomerase family member)
- ANXA2P1 (annexin A2 pseudogene 1)
- ANXA2P2 (annexin A2 pseudogene 2)
- APOOL (apolipoprotein O like)
- ARL6IP1 (ARL6 interacting reticulophagy regulator 1)
- ASRGL1 (asparaginase and isoaspartyl peptidase 1)
- ATP2B2 (ATPase plasma membrane Ca2+ transporting 2)
- ATP5PO (ATP synthase peripheral stalk subunit OSCP)
- BBS4 (Bardet-Biedl syndrome 4)
- BTD (biotinidase)
- C11orf71 (chromosome 11 open reading frame 71)
- C1orf116 (chromosome 1 open reading frame 116)
- C1QL1 (complement C1q like 1)
- C6orf120 (chromosome 6 open reading frame 120)
- CCL18 (C-C motif chemokine ligand 18)
- CCND2 (cyclin D2)
- CD44 (CD44 molecule (IN blood group))
- CD46 (CD46 molecule)
- CHD8 (chromodomain helicase DNA binding protein 8)
- CLU (clusterin)
- CMPK1 (cytidine/uridine monophosphate kinase 1)
- COL11A2 (collagen type XI alpha 2 chain)
- CPNE3 (copine 3)
- CYLD (CYLD lysine 63 deubiquitinase)
- CYP2A7P1 (cytochrome P450 family 2 subfamily A member 7 pseudogene 1)
- CYP51A1 (cytochrome P450 family 51 subfamily A member 1)
- DBI (diazepam binding inhibitor, acyl-CoA binding protein)
- DECR2 (2,4-dienoyl-CoA reductase 2)
- DGCR11 (DiGeorge syndrome critical region gene 11)
- DHRS12 (dehydrogenase/reductase 12)
- DICER1 (dicer 1, ribonuclease III)
- DMWD (DM1 locus, WD repeat containing)
- DOCK9 (dedicator of cytokinesis 9)
- DRAP1 (DR1 associated protein 1)
- DTNA (dystrobrevin alpha)
- ELL (elongation factor for RNA polymerase II)
- ENSA (endosulfine alpha)
- EP400 (E1A binding protein p400)
- EPS8L1 (EPS8 signaling adaptor L1)
- EPS8L2 (EPS8 signaling adaptor L2)
- FAM120A (family with sequence similarity 120 member A)
- FAM131B (family with sequence similarity 131 member B)
- FAXDC2 (fatty acid hydroxylase domain containing 2)
- FEN1 (flap structure-specific endonuclease 1)
- FRMPD4 (FERM and PDZ domain containing 4)
- GJB3 (gap junction protein beta 3)
- GLO1 (glyoxalase I)
- GNAI3 (G protein subunit alpha i3)
- GNRHR (gonadotropin releasing hormone receptor)
- H2BC4 (H2B clustered histone 4)
- HAVCR1 (hepatitis A virus cellular receptor 1)
- HEY1 (hes related family bHLH transcription factor with YRPW motif 1)
- HIC2 (HIC ZBTB transcriptional repressor 2)
- HNF4G (hepatocyte nuclear factor 4 gamma)
- HOMER2 (homer scaffold protein 2)
- HSPH1 (heat shock protein family H (Hsp110) member 1)
- IGFBP1 (insulin like growth factor binding protein 1)
- IGHM (immunoglobulin heavy constant mu)
- IL16 (interleukin 16)
- INKA2 (inka box actin regulator 2)
- MELK (maternal embryonic leucine zipper kinase)
- MKNK1 (MAPK interacting serine/threonine kinase 1)
- MMP1 (matrix metallopeptidase 1)
- NPEPL1 (aminopeptidase like 1)
- NUDT21 (nudix hydrolase 21)
- ODR4 (odr-4 GPCR localization factor homolog)
- P4HA2 (prolyl 4-hydroxylase subunit alpha 2)
- PPCDC (phosphopantothenoylcysteine decarboxylase)
- PTK2B (protein tyrosine kinase 2 beta)
- PTPN12 (protein tyrosine phosphatase non-receptor type 12)
- RAD50 (RAD50 double strand break repair protein)
- REEP4 (receptor accessory protein 4)
- RIPOR1 (RHO family interacting cell polarization regulator 1)
- RNF167 (ring finger protein 167)
- RPA1 (replication protein A1)
- RRP1B (ribosomal RNA processing 1B)
- STUM (stum, mechanosensory transduction mediator homolog)
- TAF1A (TATA-box binding protein associated factor, RNA polymerase I subunit A)
- TM9SF2 (transmembrane 9 superfamily member 2)
- UTP14A (UTP14A small subunit processome component)
- ZNF10 (zinc finger protein 10)
- ZNF79 (zinc finger protein 79)
- ZSWIM1 (zinc finger SWIM-type containing 1)
- ZXDB (zinc finger X-linked duplicated B)

Down-regulated or lower (107):
ABLIM1, ABR, ACAA1, ACTL7A, ADA, ADGRA2, AICDA, AMBN, AMDHD2, ANKRA2, AOC2, AP3S2, APPBP2, ARHGAP35, ARL4D, ARPP19, ASMT, B9D2, BEX4, BRF1, CACNA1I, CACNA1S, CACNB2, CACTIN, CAPG,
CASP3, CBX8, CD46, CD68, CDC25B, CDH1, CHMP4A, CISD1, CNTNAP2, COCH, COL4A3, COPS8, CPNE6, CREBBP, CSH1, CTSD, CTSE, CTTN, CYBB, CYP2E1, CYP7B1, DAP, DBI, DCAF7, DCAF8,
DCP1A, DDR1, DDX27, DMXL2, DYNLL1, EFCAB11, EGFR, EHBP1, EIF5, ENDOU, EPAS1, ERG28, EXOC6B, FBXO38, FKBP4, FOLH1, FOXP3, GAPVD1, GGA2, GNA15, GNB1L, HAND2, HBS1L, HMG20B, HTR3A,
IGF1R, IL12A, KRT31, LINC00652, LPAR2, LPGAT1, LYN, MAPKBP1, MYLK, NALF2, NOC2L, NPEPL1, NPRL3, PGAP4, PLXNA1, POU3F2, PRODH, PSMD2, RAB11FIP2, RAB31, RFX5, RLBP1, RPAP1, STAT3, TANC2,
TAPBPL, TASL, TCF20, TGFBR2, TRAM2, XPNPEP1, ZNF821

Set: CPC006 A673 6H-curcumin-48.0
